Gene set: Rutin (trihydrate)_NCI-H23
Species: Homo sapiens
Database: Harmonizome dataset Tahoe Therapeutics Tahoe 100M Perturbation Atlas
Description: Rutin (trihydrate) perturbation in NCI-H23 cell line (Tahoe Therapeutics)
Set type: drug perturbation
Association: gene-drug perturbation associations by differential expression of gene following drug perturbation
Measurement: gene expression by RNA-seq

Increased expression (100):
ERRFI1 HSP90AB1 OGA KDM3A RAD51B HNRNPA2B1 CAMTA1 MYH9 KRT18 SPTBN1 MACF1 PPP6R3 AKAP12 PLEC DYNC1H1 HSPA5 ATXN1 ZFAND3 CSDE1 TPM3 HNRNPA1 SMAD3 NPM1 PGK1 CALM2
BBX AGAP1 CEP192 YWHAZ ZNF292 ENO1 KCNMA1 PRELID2 EIF4B APP IGF1R CEP250 UBC HSPA8 EEF1A1 STAT1 HNRNPU HSP90B1 YWHAE CTTN ADAM17 POLR2A UBE2H SPAG9 UBAP2L
ADAR SNRNP200 MCL1 PCBP2 UBR5 LOXL2 UBQLN1 AP3B1 AHNAK HNRNPK USP9X NAMPT UBR4 BIRC6 SP3 THSD4 ARGLU1 PPP3R1 MDM2 PRKCE PFKP ESYT2 FMNL2 PREPL SPTAN1
PTMA ANLN FKBP4 ERO1A MKI67 ZMYM2 NCKAP1 PHIP RLIM FLNA CANX PYGL SRPK1 HUWE1 TRIM33 PTGES3 RERE HNRNPUL2 CLIP1 KDM4B NCAPD2 PPM1B PTPRN2 FAM168A EIF2AK3

Decreased expression (100):
EGR1, GAPDH, POTEF, KTN1, HERC4, ACTG1, NABP1, PFN1, LOC102724023, TXNRD1, PHLDA1, TFPI2, SMURF2, SEMA3C, YBX3, THOC2, OSMR, RPS8, GPHN, WSB1, ZNF644, SLC38A2, RAB7A, GATAD2B, ELL2,
CALD1, PNPT1, NSUN6, RIMS2, MT2A, RPS6, ZCCHC7, RASAL2, SNAP25, RPS3, VCL, INTS6, EIF4G3, MYPN, SRRM2, PMP22, REL, SRSF11, LATS2, MDGA2, DNAH14, IMMP2L, PPP4R3B, PRH1, KPNA4,
NRG1, RBM25, FTL, XRCC5, WNT2B, AGO3, RPL5, VMP1, RPL36, LAMTOR5, KCNQ5, MAN1A2, BICD1, MARCHF4, GARS1, NSRP1, ARMH4, DCAF10, PDLIM5, CCT4, EIF5B, HSPD1, WDR43, BPTF, PPDPF,
SLC7A11, PHLDB2, RPL28, CRK, GNB1, RPS15, RPS19, RPL8, PPIG, LDHB, RACK1, RBBP6, EIF2S2, UGGT2, CEP112, KDSR, MAP1LC3B, PCF11, LUC7L3, KRR1, NR4A3, DDAH1, PLCB4, RPS21, RPL27
